Silenced gene: DUSP23
Species: Homo sapiens
Database: CM4AI KOLF21J CRISPRi Gene Perturbation Atlas, Harmonizome

Up-regulated genes (197):
TECTB GJC2 CCDC177 ATAD2 AHI1 IFNK LY6G5C ANGPTL7 MRE11 VSX2 GBP3 MRPL45 MAB21L3 PMP2 HPGDS RHEX NPIPA8 CXCR5 FFAR4 CDH17 NSD3 MUC16 DNAJC5B DEPTOR LRTM3
SDR39U1 DEFB131B KDSR DCST1 FAM228A FAM221A TMEM132D SLC26A4 WDFY4 REG4 FIGLA GPR50 RNF149 ADAMTSL5 SIRPG TMEM31 OLIG2 CALHM1 CCR6 UGT2B4 ARHGAP39 SLC25A4 CCDC187 ROM1 OR2AJ1
PCDHGC4 MYCT1 ZP2 SLC5A7 RSPH4A QRICH2 TAS2R30 SCGN HES7 LYPD5 TRPM2 ASAH2 ATE1 RPP21 GPR6 MYOG PDLIM5 OTOS APOH ANKRD55 SIM1 SLC9A4 ZCCHC17 KIAA1755 FBXL8
CIMIP5 GRIA2 SIGLEC15 VAV1 APLNR SLC7A9 MST1 CIB4 SLC11A1 MARS2 SLC17A8 ABCA8 KLF2 NFAM1 RIPK3 CLN6 MMP20 CTRB1 NPAP1 VCX3B GJB6 MS4A13 ODAD1 ASCL2 GBP7
ABCA10 EPO COLGALT2 APOL6 LGALS14 ZC3H11B CD34 NAA11 CALML6 SLC31A2 GPR84 LRRC71 ESRP2 ACSM4 CDHR4 TMEM40 CHRNB3 SHBG OR52N4 OGG1 GPD1 NTN4 PVRIG PRKDC CCDC87
C12orf71 ENPP3 DYNC1I2 KCNN1 ZNF467 TREH SPDYC TNS4 FAM90A11 CTRC NEU4 SLC17A3 CXorf58 TMEM45B DCLK3 OR2V2 DDX53 TNFRSF11B CXCR6 FGF10 KCNK2 C2CD2L ASNS PRH2 SAFB2
PITX3 ACP2 USHBP1 PRRT4 HLA-DOB EDN3 PGC ABCB11 NXPE4 SLC25A31 PRG4 LOC124903233 DCAF4L1 ZNF556 DENND3 KCNK15 TBXT SLC33A2 TBATA SP5 SOX1 TSPAN17 ESPNL ADSS2 EMC8
CDKN2B ZNF98 CEACAM8 ADAMTS18 CIITA CCNE2 AANAT CHCHD10 TPRX1 NKX6-1 UCP3 GOLGA6A MIA PODN WNT8B PAX6 GBX2 ANGPTL4 CER1 LRRC53 C1GALT1C1L C1orf146
